Organism: Homo sapiens
Source: Harmonizome dataset Tahoe Therapeutics Tahoe 100M Perturbation Atlas
Set type: drug perturbation
Association: gene-drug perturbation associations by differential expression of gene following drug perturbation
Measurement: gene expression by RNA-seq

Increased expression (100):
DTNA, RPS12, RPS6, EXT1, EFNA5, MT2A, RPL37A, FTL, HSP90AB1, PRKCE, RPS8, RPS17, RPL23, RPS3, GOLGA4, SLC2A3, MGAT5, KTN1, HSP90B1, UBA6, B2M, RPS2, RPL35A, HSP90AA1, RPLP2,
RPL36, ASPH, TPM3, GBE1, PPP1R15A, RPL9, HIVEP2, YBX1, RPS19, NUP58, RPL12, NGLY1, RPLP1, RPL26, SMAP1, LSAMP, RPL3, SET, LIMCH1, NAP1L1, ZNF292, IRS2, P4HA1, PCBP2, TAC4,
HNRNPA2B1, MSN, MAP2K1, PLEC, HNRNPDL, KHDRBS3, EZR, RPS13, PBX3, GFPT1, YEATS2, RNMT, DENR, RPL31, EEF1D, PPFIA1, PSMD14, SPATS2L, LUC7L3, BNIP3, RPL27, DNAJC5, RPS25, USP34, PTK2,
TAF15, RPL21, ESYT2, RPS29, PFKFB4, TRA2A, ADAM9, MALT1, PRELID2, NDRG1, TPT1, TEAD1, EEF1G, P4HB, RPL14, HELZ, IMMP2L, PDE8A, KMT2E, DIAPH1, ELL2, RPL5, NPM1, AGAP1, PFKFB3

Decreased expression (100):
GAPDH, AHNAK, VIM, MMP12, NEDD4L, CTSB, VCL, SMURF2, PTCHD4, PLEKHA5, AKAP12, PABPC1, CD44, FRMD6, ACTG1, ADAMTS6, FNDC3B, MAML2, KYNU, ADAM19, TMSB10, LIMS1, PRKG1, DST, TNNC1,
RAI14, MICAL2, SAMD3, ERBIN, YWHAZ, NTM, ZNF217, ENKUR, BRIP1, NABP1, EGR1, PDE4D, ALCAM, MAP1B, H1-0, ANKRD28, CDK6, HMGA2, ANXA2, FN1, RBMS1, SBF2, CDK17, OSMR, ETV6,
SLC38A2, MBD5, FOXP1, EMP1, TRPS1, GPC6, RTN4, PTPRK, PTPRG, RAD21, STC1, HAS2, NF1, BNC2, MAP4K4, KLF6, FBN2, CALM1, PLCB1, SRGAP1, ANTXR2, GLIS3, SATB2, JMJD1C, NAV1,
ADAMTS1, NRP2, BPTF, RASAL2, ERRFI1, AEBP2, BTG1, BMPR2, LPP, GNAS, SMAD3, DPYD, PHF3, TM4SF1, HDAC9, SASH1, KIAA1217, ANO6, ACTR2, NAMPT, CFAP251, NETO1, CD163L1, CAMK2D, MAP3K20

Gene list: Pentamidine (isethionate)_LOX-IMVI
Pentamidine (isethionate) perturbation in LOX-IMVI cell line (Tahoe Therapeutics)
